# ATR knockdown 96h A549

Organism: Homo sapiens
Source: Enrichr library L1000 Kinase and GPCR Perturbations
Set type: genes differentially expressed after knockdown, knockout, mutation or overexpression of the named gene
Resource: https://clue.io/

Up-regulated or higher (300):
AAK1, ABHD18, ABO, ACOT11, ADAM22, ADAM3A, ADARB2, ADCY9, ADGRG3, ADRA1A, AGR2, AKAP8L, ALDOC, ALPK1, ALX3, AMN, ANKRD53, ANKS1B, ANP32CP, APOBR, APOE, ARHGEF15, ARMCX4, ARVCF, ASIC3,
ATF5, ATG2A, ATP2B3, B4GALT7, BBS9, BMP1, BRCC3, C14orf93, C3orf36, C5AR1, CACNA1B, CACNA1G, CASS4, CC2D1A, CCNJL, CDC40, CDK10, CDK13, CDX4, CEACAM3, CEP104, CEP131, CEP162, CEP164, CEP290,
CFAP410, CFAP70, CHPF2, CHRNB2, CHRNB4, CIRSR, CNGB1, CNOT4, CPSF4, CRHR1, CRTC1, CRYGA, CSHL1, CSRP1, CTIF, CYP2A7P1, DDX27, DDX42, DENND6B, DHX16, DHX58, DIAPH2-AS1, DLGAP4, DLX4, DNAH2,
DNAJB14, DNAJC4, DOHH, DPY19L1P1, DRD2, DUX4L8, EFNB1, EFR3B, EGF, EHMT2, EIF3L, ELAC2, EML3, EPM2A, ESRRB, FAAP24, FAM90A1, FARP2, FGF20, FKBP4, FLJ11292, FRAT1, FSTL4, FUT2, GAB1,
GABARAPL3, GATA2, GCKR, GNRHR, GPLD1, GPR45, GPR75, GRIK4, GRM7, H2AC15, H2BC15, HCG9, HCN2, HECW1, HEPH, HES2, HLCS, HMGCL, HMHB1, HTR7, IDUA, IFT38, IFT54, IGF2-AS, IGHA1,
IKZF4, INF2, INPP5J, INTS1, IRF5, JMJD6, KCNA10, KCND3, KCTD17, KEAP1, KLHL21, KPLCE, KRT8, LAMB4, LCOR, LIMK2, LIN37, LINC02249, LOC100130331, LOC100508797, LOC441204, LOC644450, LOC729164, LPAL2, LPCAT4,
MAD1L1, MAN1B1, MAPK4, MAPK8IP2, MAU2, MCF2L-AS1, MCM3AP, MECP2, MEGF8, MGAT3, MKRN3, MRTFA, MTOR, MUS81, MYB, MYH14, MYO7B, NBR2, NEU2, NFE2L1, NHERF4, NOL10, NOL8, NOS1, NPHP4,
NPHS2, NPPA, NPY2R, NQO2, NRG1, NUDC, NUMA1, NXF1, OGFOD2, ONECUT2, OR1F2P, OSBPL7, PAFAH2, PAPPA2, PAX7, PCDHGA1, PDE10A, PDE1B, PDE3A, PDX1, PDZD7, PHF1, PICK1, PKD2L2, POFUT2,
POLR1C, PPDPF, PRAMEF12, PRDM11, PRDM9, PRKAR1B, PSG11, PTPN21, PTPN22, PVT1, QTMAN, RAB36, RAB40A, RAP1GAP, RARS2, RFX1, RGL2, RING1, RNASE3, RNF121, RNF6, RPL37, RPL7, RS1, RUNX1,
RXRB, S1PR2, SAA3P, SEMA3D, SERPINA3, SIGLEC8, SLC17A9, SLC19A4P, SLC22A17, SLC25A30, SLC2A4, SLC49A3, SLC5A5, SLC6A5, SLC7A4, SNAPC4, SPAG8, SPATA31C2, SPTBN5, STAM2, STIMATE, STK38, STXBP5L, SUPT7L, SURF1,
TACR1, TBCD, TBX1, TBX21, TBX6, TECTA, TEX13A, THAP3, TLL2, TLN2, TMEM238L, TMEM59L, TMPRSS15, TMPRSS5, TNFSF13, TNP2, TPMT, TRAPPC10, TRO, TRPC7, TTC38, TTLL1, TTLL3, TVP23B, UBA7,
UBC, USP11, VILL, VPS16, VPS28, VPS37A, VWA7, WDR25, WIZ, WNT2B, ZBTB14, ZBTB22, ZBTB43, ZFPL1, ZFTRAF1, ZHX3, ZKSCAN5, ZNF211, ZNF221, ZNF235, ZNF268, ZNF550, ZNF639, ZNF768, ZNF79

Down-regulated or lower (300):
ABI2, ACP6, ACTG2, ADAM19, ADIPOR1, ANXA7, ARF6, ARID4B, ARK2N, ARMC6, ARPP19, ASF1B, ATAD2, ATAD2B, ATRNL1, ATXN3L, AURKA, BAP1, BCL9, BIRC5, BLMH, BRCA1, BUB1, C12orf43, C1D,
CCDC28B, CCDC70, CCNA2, CCNF, CD9, CDC20, CDC25A, CDC25C, CDCA3, CDCA8, CDK1, CDKL2, CENPA, CENPM, CENPN, CEP135, CEP152, CFL1, CFTR, CHAF1A, CHEK2, CHRNB3, CKS1B, CNDP2, CNOT9,
COA1, CORO7, CPA2, CRYBA1, CS, CTLA4, CTPS1, CTPS2, CYP2R1, CYP7B1, DAZAP1, DEPDC1, DMC1, DNA2, DOC2A, DSCC1, E2F1, EDRF1, EEF1A1, ELK1, EPS15, ESPL1, EWSR1, FAM193B, FANCA,
FANCC, FANCI, FBXO5, FGF17, FIRRM, FOXM1, GGCX, GID8, GINS2, GINS3, GPD2, GPN3, GRIK3, GSTCD, GTSE1, GUCA1B, GULP1, HDGF, HJURP, HMGB3P1, HNRNPDL, HNRNPM, HPGD, HSD17B3, HTR1A,
IFT25, IL4, INVS, JPT2, KALRN, KAT8, KCNA3, KDM4D, KIF18B, KIF2A, KLF8, KLHL7, KPNA2, KRT75, LAMA1, LARS2, LENEP, LILRA1, LILRA5, LIMK1, LMNB1, LOC100131298, LOC100506469, LOC254896, LOC440434,
LRP5, LRRC42, MAP3K6, MAP7D3, MAPK1, MAT2A, MATN4, METTL4, MIA2, MIF, MKI67, MORC1, MRPS14, MRPS16, MUC8, MYCNOS, MYL12B, NCAPG, NCOA3, NEIL3, NEK2, NF1, NFX1, NME1, NMNAT2,
NOL11, NRF1, NUBP1, NUP205, NUP54, NUP85, NUP88, ODF1, OPRL1, OR10C1, OR2B6, OR5I1, ORC6, OSBPL10, P2RX2, PAGR1, PAICS, PAK2, PARPBP, PCBD1, PCIF1, PCLAF, PCMT1, PDIA6, PEX19,
PFKFB2, PFN1, PHC3, PHGDH, PHLPP1, PHTF2, PIGC, PIGO, PIGQ, PIMREG, PKMYT1, PLA2G3, PLK1, PLK4, PLXNA2, PMF1, PNLIP, POLA2, POLE2, POLR3K, PPIA, PPIE, PPM1A, PPP2R1B, PRKAG2,
PRPS1L1, PSMB1, PSMC6, PSMD10, PSMD11, PSME2, PTPRJ, PTTG3P, QRICH1, RAB7A, RAB8B, RAD51, RAD54L, RANBP1, REST, RGS7, RNASE1, RNASEH2A, RNF40, RPL14, RPL21, RPL30, RPL35A, RPL41, RPL7A,
RPLP0, RPN1, RPS10, RPS18, RPS19, RPS6, RPS7, RPSA, RRM1, SBNO1, SCN7A, SETDB1, SF3B3, SFXN1, SGCB, SH3GLB2, SHPK, SKA1, SLCO1A2, SLITRK2, SMO, SMYD5, SNRNP35, SNRPA, SNX29,
SORT1, SPAG5, SPO11, SRSF10, SRSF4, SSBP1, ST8SIA2, STAMBPL1, SUMO2, SUMO4, SYNGR4, SYNJ2, TASOR, TEDC2, TGOLN2, THOC1, THOC5, TIMELESS, TIMM10B, TIPIN, TJP1, TMEM106C, TMEM248, TMPO, TOP2A,
TRAIP, TRIP13, TRIP4, TROAP, TTC31, TTK, TUBA1B, TUT4, TYMS, UBE2C, UBE2D2, UBE2H, UBQLN3, UBXN6, UGDH, UMPS, USP39, USP49, VIM, WASHC4, WDHD1, WDR76, ZCCHC4, ZSCAN12, ZWINT
